Organism: Homo sapiens
Source: Enrichr library LINCS L1000 Chem Pert
Set type: genes differentially expressed after treatment with a drug or compound
Resource: https://clue.io/

Up-regulated or higher (65):
- ADGRG1 (adhesion G protein-coupled receptor G1)
- ANO1 (anoctamin 1)
- ASPH (aspartate beta-hydroxylase)
- CA2 (carbonic anhydrase 2)
- CCND1 (cyclin D1)
- CDC25A (cell division cycle 25A)
- CDCP1 (CUB domain containing protein 1)
- CDKN1A (cyclin dependent kinase inhibitor 1A)
- CLEC2B (C-type lectin domain family 2 member B)
- COL13A1 (collagen type XIII alpha 1 chain)
- CTSC (cathepsin C)
- CTTN (cortactin)
- CXCL14 (C-X-C motif chemokine ligand 14)
- CYTL1 (cytokine like 1)
- DCBLD2 (discoidin, CUB and LCCL domain containing 2)
- DHRS2 (dehydrogenase/reductase 2)
- DKK1 (dickkopf Wnt signaling pathway inhibitor 1)
- DUSP6 (dual specificity phosphatase 6)
- EDNRB (endothelin receptor type B)
- EFNB2 (ephrin B2)
- ETV1 (ETS variant transcription factor 1)
- EVI2B (ecotropic viral integration site 2B)
- F2RL1 (F2R like trypsin receptor 1)
- FCER1A (Fc epsilon receptor Ia)
- FEZ2 (fasciculation and elongation protein zeta 2)
- FJX1 (four-jointed box kinase 1)
- FOSL1 (FOS like 1, AP-1 transcription factor subunit)
- G3BP1 (G3BP stress granule assembly factor 1)
- HMGA2 (high mobility group AT-hook 2)
- HOPX (HOP homeobox)
- HOXB6 (homeobox B6)
- HSPA6 (heat shock protein family A (Hsp70) member 6)
- IFRD2 (interferon related developmental regulator 2)
- IL13RA2 (interleukin 13 receptor subunit alpha 2)
- INAVA (innate immunity activator)
- ITGA2 (integrin subunit alpha 2)
- ITGA3 (integrin subunit alpha 3)
- ITGA6 (integrin subunit alpha 6)
- LAMB3 (laminin subunit beta 3)
- LTB (lymphotoxin beta)
- MOXD1 (monooxygenase DBH like 1)
- MRTO4 (MRT4 homolog, ribosome maturation factor)
- NPTX2 (neuronal pentraxin 2)
- NRP1 (neuropilin 1)
- PHLDA1 (pleckstrin homology like domain family A member 1)
- PHLDA2 (pleckstrin homology like domain family A member 2)
- PLAT (plasminogen activator, tissue type)
- PLS1 (plastin 1)
- PNP (purine nucleoside phosphorylase)
- PSMD10 (proteasome 26S subunit, non-ATPase 10)
- PTGER2 (prostaglandin E receptor 2)
- S100A2 (S100 calcium binding protein A2)
- SERPINE1 (serpin family E member 1)
- SIX1 (SIX homeobox 1)
- SLC20A1 (solute carrier family 20 member 1)
- SLC6A8 (solute carrier family 6 member 8)
- SORL1 (sortilin related receptor 1)
- SPATS2L (spermatogenesis associated serine rich 2 like)
- SPRY2 (sprouty RTK signaling antagonist 2)
- SPRY4 (sprouty RTK signaling antagonist 4)
- STX1A (syntaxin 1A)
- TBX2 (T-box transcription factor 2)
- TFAM (transcription factor A, mitochondrial)
- TLR4 (toll like receptor 4)
- TSPAN8 (tetraspanin 8)

Down-regulated or lower (95):
- ABHD4 (abhydrolase domain containing 4, N-acyl phospholipase B)
- ACSL1 (acyl-CoA synthetase long chain family member 1)
- ACTA1 (actin alpha 1, skeletal muscle)
- ACTA2 (actin alpha 2, smooth muscle)
- AHCYL1 (adenosylhomocysteinase like 1)
- ALDH1A1 (aldehyde dehydrogenase 1 family member A1)
- ALDH2 (aldehyde dehydrogenase 2 family member)
- ARID5B (AT-rich interaction domain 5B)
- ASNS (asparagine synthetase (glutamine-hydrolyzing))
- ATP1B1 (ATPase Na+/K+ transporting subunit beta 1)
- BAMBI (BMP and activin membrane bound inhibitor)
- BBOF1 (basal body orientation factor 1)
- C1R (complement C1r)
- C1S (complement C1s)
- C3 (complement C3)
- CDKN1C (cyclin dependent kinase inhibitor 1C)
- CFB (complement factor B)
- CFD (complement factor D)
- CLIC3 (CLIC family member 3)
- CRABP2 (cellular retinoic acid binding protein 2)
- CTH (cystathionine gamma-lyase)
- DCN (decorin)
- DDIT4 (DNA damage inducible transcript 4)
- DSTN (destrin, actin depolymerizing factor)
- EFEMP1 (EGF-like fibulin extracellular matrix protein 1)
- ELOVL5 (ELOVL fatty acid elongase 5)
- EPHX1 (epoxide hydrolase 1)
- FBLN1 (fibulin 1)
- FOLR1 (folate receptor alpha)
- GBP2 (guanylate binding protein 2)
- GPNMB (glycoprotein nmb)
- GPRC5A (G protein-coupled receptor class C group 5 member A)
- HACD1 (3-hydroxyacyl-CoA dehydratase 1)
- HACD3 (3-hydroxyacyl-CoA dehydratase 3)
- HLA-B (major histocompatibility complex, class I, B)
- HPSE (heparanase)
- HSPA2 (heat shock protein family A (Hsp70) member 2)
- ID4 (inhibitor of DNA binding 4)
- IDH2 (isocitrate dehydrogenase (NADP(+)) 2)
- IFI27 (interferon alpha inducible protein 27)
- IFI6 (interferon alpha inducible protein 6)
- IFITM1 (interferon induced transmembrane protein 1)
- IGFBP2 (insulin like growth factor binding protein 2)
- IGKC (immunoglobulin kappa constant)
- IL32 (interleukin 32)
- IRF9 (interferon regulatory factor 9)
- ISG15 (ISG15 ubiquitin like modifier)
- KRT23 (keratin 23)
- LEPR (leptin receptor)
- LMCD1 (LIM and cysteine rich domains 1)
- LMOD1 (leiomodin 1)
- MAGEA3 (MAGE family member A3)
- MAGEA6 (MAGE family member A6)
- MN1 (MN1 proto-oncogene, transcriptional regulator)
- MX1 (MX dynamin like GTPase 1)
- MXRA5 (matrix remodeling associated 5)
- NFATC1 (nuclear factor of activated T cells 1)
- NUPR1 (nuclear protein 1, transcriptional regulator)
- NXN (nucleoredoxin)
- OLFML3 (olfactomedin like 3)
- PALLD (palladin, cytoskeletal associated protein)
- PAWR (pro-apoptotic WT1 regulator)
- PDCD4 (programmed cell death 4)
- PID1 (phosphotyrosine interaction domain containing 1)
- PLAAT3 (phospholipase A and acyltransferase 3)
- RBKS (ribokinase)
- SCGB1A1 (secretoglobin family 1A member 1)
- SDC2 (syndecan 2)
- SERPING1 (serpin family G member 1)
- SIAH2 (siah E3 ubiquitin protein ligase 2)
- SIDT2 (SID1 transmembrane family member 2)
- SIK1 (salt inducible kinase 1)
- SLC25A4 (solute carrier family 25 member 4)
- SLC7A7 (solute carrier family 7 member 7)
- SORBS2 (sorbin and SH3 domain containing 2)
- SORD (sorbitol dehydrogenase)
- SPON2 (spondin 2)
- STAT1 (signal transducer and activator of transcription 1)
- STK38L (serine/threonine kinase 38 like)
- SYBU (syntabulin)
- TCTN1 (tectonic family member 1)
- TLE2 (TLE family member 2, transcriptional corepressor)
- TMEM47 (transmembrane protein 47)
- TPD52L1 (TPD52 like 1)
- TPM1 (tropomyosin 1)
- TPM2 (tropomyosin 2)
- TPST2 (tyrosylprotein sulfotransferase 2)
- TRD (T cell receptor delta locus)
- TRIM16 (tripartite motif containing 16)
- TSC22D3 (TSC22 domain family member 3)
- VTCN1 (V-set domain containing T cell activation inhibitor 1)
- WIPI1 (WD repeat domain, phosphoinositide interacting 1)
- WNT5A (Wnt family member 5A)
- XIST (X inactive specific transcript)
- ZIC1 (Zic family zinc finger 1)

Gene list: LJP005 HS578T 24H-SB590885-0.37
